# CPC018 A549 6H-cct 018159-10.0

Organism: Homo sapiens
Source: Enrichr library LINCS L1000 Chem Pert
Set type: genes differentially expressed after treatment with a drug or compound
Resource: https://clue.io/

Up-regulated or higher (39):
- ADAP1 (ArfGAP with dual PH domains 1)
- ADH5 (alcohol dehydrogenase 5 (class III), chi polypeptide)
- APBB2 (amyloid beta precursor protein binding family B member 2)
- BSPRY (B-box and SPRY domain containing)
- BTF3P11 (basic transcription factor 3 pseudogene 11)
- CCDC30 (coiled-coil domain containing 30)
- CCHCR1 (coiled-coil alpha-helical rod protein 1)
- CDC14A (cell division cycle 14A)
- CENPC (centromere protein C)
- CLCNKB (chloride voltage-gated channel Kb)
- COL4A3 (collagen type IV alpha 3 chain)
- CORO1A (coronin 1A)
- DICER1 (dicer 1, ribonuclease III)
- EDEM1 (ER degradation enhancing alpha-mannosidase like protein 1)
- EML3 (EMAP like 3)
- FNBP1 (formin binding protein 1)
- FPGS (folylpolyglutamate synthase)
- GOSR2 (golgi SNAP receptor complex member 2)
- HSP90B1 (heat shock protein 90 beta family member 1)
- HSPH1 (heat shock protein family H (Hsp110) member 1)
- IER3IP1 (immediate early response 3 interacting protein 1)
- IFI44L (interferon induced protein 44 like)
- IGHM (immunoglobulin heavy constant mu)
- ISYNA1 (inositol-3-phosphate synthase 1)
- ITGA8 (integrin subunit alpha 8)
- KNL1 (kinetochore scaffold 1)
- MELK (maternal embryonic leucine zipper kinase)
- NALF2 (NALCN channel auxiliary factor 2)
- NREP (neuronal regeneration related protein)
- PCLAF (PCNA clamp associated factor)
- PHGDH (phosphoglycerate dehydrogenase)
- RITA1 (RBPJ interacting and tubulin associated 1)
- STIMATE (STIM activating enhancer)
- UBE3B (ubiquitin protein ligase E3B)
- ZNF586 (zinc finger protein 586)
- ZNF783 (zinc finger protein 783)
- ZNF79 (zinc finger protein 79)
- ZNHIT2 (zinc finger HIT-type containing 2)
- ZNHIT6 (zinc finger HIT-type containing 6)

Down-regulated or lower (30):
DUSP7, ABCA6, HEMK1, LHCGR, CPNE3, ACSL5, CARMIL1, AMIGO2, RRN3, ACSBG1, ME2, CERS4, CACNG4, FAM149B1, EHD1, HSD17B12, AMDHD2, EPB41L1, PROS1, ABI2, PSMD9, HDLBP, CACNG5, ANK1, GJD2,
ABCA5, SYK, IL13RA1, CCR9, ERAP1
